Organism: Homo sapiens
Source: Harmonizome dataset CMAP Signatures of Differentially Expressed Genes for Small Molecules
Set type: small molecule perturbation
Association: gene-small molecule associations by differential expression of gene following small molecule perturbation
Measurement: gene expression by microarray

Increased expression (99):
- ACSBG1 (acyl-CoA synthetase bubblegum family member 1)
- ACSL4 (acyl-CoA synthetase long chain family member 4)
- AHNAK2 (AHNAK nucleoprotein 2)
- AKAP12 (A-kinase anchoring protein 12)
- ANGPTL4 (angiopoietin like 4)
- ARMCX2 (armadillo repeat containing X-linked 2)
- BAIAP2 (BAR/IMD domain containing adaptor protein 2)
- BAIAP3 (BAI1 associated protein 3)
- CA5B (carbonic anhydrase 5B)
- CAVIN1 (caveolae associated protein 1)
- CCDC28A (coiled-coil domain containing 28A)
- CCNA1 (cyclin A1)
- CDKN1C (cyclin dependent kinase inhibitor 1C)
- CDKN2D (cyclin dependent kinase inhibitor 2D)
- CEP112 (centrosomal protein 112)
- CFAP69 (cilia and flagella associated protein 69)
- CLBA1 (clathrin binding box of aftiphilin containing 1)
- CRISPLD2 (cysteine rich secretory protein LCCL domain containing 2)
- CXADR (CXADR cell adhesion molecule)
- CYP46A1 (cytochrome P450 family 46 subfamily A member 1)
- CYP4F2 (cytochrome P450 family 4 subfamily F member 2)
- DENND3 (DENN domain containing 3)
- DHRS2 (dehydrogenase/reductase 2)
- DIXDC1 (DIX domain containing 1)
- DNAI7 (dynein axonemal intermediate chain 7)
- DNAJC6 (DnaJ heat shock protein family (Hsp40) member C6)
- DPYSL4 (dihydropyrimidinase like 4)
- EFNA3 (ephrin A3)
- ELOVL4 (ELOVL fatty acid elongase 4)
- ENPP2 (ectonucleotide pyrophosphatase/phosphodiesterase 2)
- EPOR (erythropoietin receptor)
- FARP2 (FERM, ARH/RhoGEF and pleckstrin domain protein 2)
- FSCN1 (fascin actin-bundling protein 1)
- FYN (FYN proto-oncogene, Src family tyrosine kinase)
- GABARAPL1 (GABA type A receptor associated protein like 1)
- GEM (GTP binding protein overexpressed in skeletal muscle)
- GLDC (glycine decarboxylase)
- GLRX (glutaredoxin)
- GRK5 (G protein-coupled receptor kinase 5)
- GTF2B (general transcription factor IIB)
- HEY1 (hes related family bHLH transcription factor with YRPW motif 1)
- HOXA1 (homeobox A1)
- HSPA2 (heat shock protein family A (Hsp70) member 2)
- HYAL1 (hyaluronidase 1)
- IGFBP3 (insulin like growth factor binding protein 3)
- IL10RA (interleukin 10 receptor subunit alpha)
- IL1RAP (interleukin 1 receptor accessory protein)
- KATNB1 (katanin regulatory subunit B1)
- KIF1A (kinesin family member 1A)
- KIF21B (kinesin family member 21B)
- LIMA1 (LIM domain and actin binding 1)
- MAOA (monoamine oxidase A)
- MAP1A (microtubule associated protein 1A)
- MAP3K13 (mitogen-activated protein kinase kinase kinase 13)
- MAPRE2 (microtubule associated protein RP/EB family member 2)
- NFE2L3 (NFE2 like bZIP transcription factor 3)
- NIPAL3 (NIPA like domain containing 3)
- NME5 (NME/NM23 family member 5)
- NMT2 (N-myristoyltransferase 2)
- NPC1 (NPC intracellular cholesterol transporter 1)
- NR4A2 (nuclear receptor subfamily 4 group A member 2)
- NRTN (neurturin)
- NSUN6 (NOP2/Sun RNA methyltransferase 6)
- NXN (nucleoredoxin)
- PADI3 (peptidyl arginine deiminase 3)
- PARP16 (poly(ADP-ribose) polymerase family member 16)
- PCDH9 (protocadherin 9)
- PDE4A (phosphodiesterase 4A)
- PIK3CD (phosphatidylinositol-4,5-bisphosphate 3-kinase catalytic subunit delta)
- PLLP (plasmolipin)
- PMEL (premelanosome protein)
- PRPH (peripherin)
- RAI2 (retinoic acid induced 2)
- RGL1 (ral guanine nucleotide dissociation stimulator like 1)
- RGS2 (regulator of G protein signaling 2)
- RND1 (Rho family GTPase 1)
- RPL3L (ribosomal protein L3 like)
- SELENOP (selenoprotein P)
- SERPINB9 (serpin family B member 9)
- SERPINI1 (serpin family I member 1)
- SH3GL3 (SH3 domain containing GRB2 like 3, endophilin A3)
- SHFL (shiftless antiviral inhibitor of ribosomal frameshifting)
- SIRT4 (sirtuin 4)
- SLC17A7 (solute carrier family 17 member 7)
- SNAI1 (snail family transcriptional repressor 1)
- SORBS1 (sorbin and SH3 domain containing 1)
- SYT11 (synaptotagmin 11)
- TEX14 (testis expressed 14, intercellular bridge forming factor)
- THEMIS2 (thymocyte selection associated family member 2)
- TNFSF9 (TNF superfamily member 9)
- TUFT1 (tuftelin 1)
- TXNIP (thioredoxin interacting protein)
- ULBP2 (UL16 binding protein 2)
- WDR19 (WD repeat domain 19)
- WDR47 (WD repeat domain 47)
- ZCCHC24 (zinc finger CCHC-type containing 24)
- ZDHHC11 (zDHHC palmitoyltransferase 11)
- ZNF10 (zinc finger protein 10)
- ZNF204P (zinc finger protein 204, pseudogene)

Decreased expression (100):
- ACKR3 (atypical chemokine receptor 3)
- ADNP (activity dependent neuroprotector homeobox)
- ALG12 (ALG12 alpha-1,6-mannosyltransferase)
- AP5S1 (adaptor related protein complex 5 subunit sigma 1)
- ARTN (artemin)
- ASPSCR1 (ASPSCR1 tether for SLC2A4, UBX domain containing)
- BRINP3 (BMP/retinoic acid inducible neural specific 3)
- CALHM2 (calcium homeostasis modulator family member 2)
- CAPN15 (calpain 15)
- CBFA2T3 (CBFA2/RUNX1 partner transcriptional co-repressor 3)
- CBR3 (carbonyl reductase 3)
- CCND1 (cyclin D1)
- CDC50B (cell division cycle 50 P4-ATPase accessory subunit B)
- COIL (coilin)
- CTCF (CCCTC-binding factor)
- CTDSP1 (CTD small phosphatase 1)
- DHRS3 (dehydrogenase/reductase 3)
- DHX35 (DEAH-box helicase 35)
- DKK1 (dickkopf Wnt signaling pathway inhibitor 1)
- EFNA1 (ephrin A1)
- EGR3 (early growth response 3)
- ERBIN (erbb2 interacting protein)
- FAM30A (family with sequence similarity 30 member A)
- FJX1 (four-jointed box kinase 1)
- GATA3 (GATA binding protein 3)
- GPR87 (G protein-coupled receptor 87)
- GTF2IRD1 (GTF2I repeat domain containing 1)
- HIVEP1 (HIVEP zinc finger 1)
- HOXC11 (homeobox C11)
- IFNGR2 (interferon gamma receptor 2)
- INHBB (inhibin subunit beta B)
- INO80D (INO80 complex subunit D)
- IRS1 (insulin receptor substrate 1)
- IRX4 (iroquois homeobox 4)
- IRX5 (iroquois homeobox 5)
- KCNN4 (potassium calcium-activated channel subfamily N member 4)
- KEAP1 (kelch like ECH associated protein 1)
- KMT5A (lysine methyltransferase 5A)
- LMNB1 (lamin B1)
- LY6G5C (lymphocyte antigen 6 family member G5C)
- MACROH2A2 (macroH2A.2 histone)
- MCM9 (minichromosome maintenance 9 homologous recombination repair factor)
- MCOLN3 (mucolipin TRP cation channel 3)
- MEPCE (methylphosphate capping enzyme)
- METTL8 (methyltransferase 8, tRNA N3-cytidine)
- MSL1 (MSL complex subunit 1)
- MYC (MYC proto-oncogene, bHLH transcription factor)
- MYD88 (MYD88 innate immune signal transduction adaptor)
- NDST2 (N-deacetylase and N-sulfotransferase 2)
- NPY1R (neuropeptide Y receptor Y1)
- NRIP1 (nuclear receptor interacting protein 1)
- NSMAF (neutral sphingomyelinase activation associated factor)
- NUAK1 (NUAK family kinase 1)
- P2RY6 (pyrimidinergic receptor P2Y6)
- PHEX (phosphate regulating endopeptidase X-linked)
- PLK1 (polo like kinase 1)
- POGK (pogo transposable element derived with KRAB domain)
- PPAN (peter pan homolog)
- PRR15L (proline rich 15 like)
- PTPN9 (protein tyrosine phosphatase non-receptor type 9)
- RASGRP1 (RAS guanyl releasing protein 1)
- RBM23 (RNA binding motif protein 23)
- RCOR3 (REST corepressor 3)
- SEMA4C (semaphorin 4C)
- SETD1B (SET domain containing 1B, histone lysine methyltransferase)
- SFMBT1 (Scm like with four mbt domains 1)
- SH2D4A (SH2 domain containing 4A)
- SIDT1 (SID1 transmembrane family member 1)
- SLC6A14 (solute carrier family 6 member 14)
- SMAD7 (SMAD family member 7)
- SNHG20 (small nucleolar RNA host gene 20)
- SNHG3 (small nucleolar RNA host gene 3)
- SOX12 (SRY-box transcription factor 12)
- SREK1 (splicing regulatory glutamic acid and lysine rich protein 1)
- SSNA1 (SS nuclear autoantigen 1)
- ST3GAL1 (ST3 beta-galactoside alpha-2,3-sialyltransferase 1)
- STC2 (stanniocalcin 2)
- TGIF1 (TGFB induced factor homeobox 1)
- TLCD3A (TLC domain containing 3A)
- TMEM268 (transmembrane protein 268)
- TOR3A (torsin family 3 member A)
- TRIB3 (tribbles pseudokinase 3)
- TRIM16 (tripartite motif containing 16)
- TRMT2A (tRNA methyltransferase 2A)
- TSKU (tsukushi, small leucine rich proteoglycan)
- UBTF (upstream binding transcription factor)
- XBP1 (X-box binding protein 1)
- YAP1 (Yes1 associated transcriptional regulator)
- YJU2 (YJU2 splicing factor homolog)
- ZBED1 (zinc finger BED-type containing 1)
- ZC3H4 (zinc finger CCCH-type containing 4)
- ZFHX3 (zinc finger homeobox 3)
- ZHX2 (zinc fingers and homeoboxes 2)
- ZIC1 (Zic family zinc finger 1)
- ZMIZ1 (zinc finger MIZ-type containing 1)
- ZNF254 (zinc finger protein 254)
- ZNF668 (zinc finger protein 668)
- ZNF692 (zinc finger protein 692)
- ZNF787 (zinc finger protein 787)
- ZNHIT2 (zinc finger HIT-type containing 2)

Gene set: trichostatin A-5976
